Set: doxorubicin homo sapiens gpl570 gse46493 chdir (part 1 of 2)
Species: Homo sapiens
Database: Enrichr library Drug Perturbations from GEO 2014
Study: GSE46493
Set type: genes differentially expressed after treatment with a drug or compound
Resource: http://www.ncbi.nlm.nih.gov/geo/

Up-regulated or higher (5755):
RAB37 RPLP1 LOC100507372 PMAIP1 SMN2 NSUN5 DYNLRB1 LINC00667 PARP10 DHX33 FLNA CACNA2D2 RSL1D1 COQ6 FZD7 LOC283728 ZCCHC10 GCLM KMT5B METRN SESN2 DDX23 CAPRIN2 CNNM2 PLK2
LPAR1 ZC3HC1 PER2 GSKIP ZNF316 AFTPH USP1 ECHDC2 FAM174C COG1 MBD1 CST2 LMF1 TTC9C TUSC2 PTRH1 CHAMP1 ZNF34 ZNF133 FHIP2A ASB7 RNF19A MERTK PPFIA3 CSRNP1
SASH1 LOC100505942 HARBI1 CEMIP MTG2 VDAC2 EID2B HAUS8 BLOC1S4 ABHD6 GSTM3 HSF2 PPM1A E2F7 ALDH1L1 CFAP410 LCE1E ZFYVE1 MTFP1 DEDD2 XPNPEP1 CDC42EP1 DENR TMEM33 ATOSB
GPR150 NR4A2 SELENOK GTF2A2 AK4 HSBP1 ELFN1 DUSP7 ZNF711 ASMTL-AS1 RAB27A CUL7 TP53RK TRUB1 PRODH SLC41A3 ZSCAN21 ADPRS LRP11 DNLZ FBLIM1 HSD17B1 ABHD14A PMEPA1 DSG2
MEF2D ZNF746 COL27A1 OXSR1 METTL21A GBA1LP LOC100505608 GABPB1-AS1 AP5Z1 GPD1L SLC39A13 SLC4A11 SERP1 UFSP1 REV1 CLCA2 NRIP1 RIN1 STOX2 BLTP3B SPDYE1 RRM2 RESF1 METTL27 LHX6
DPH3 MRPS18A DRC10 KIAA2013 SMURF1 SNHG15 NDUFV3 METTL13 HOXA3 TSC1 MYH10 PPP4R3A SLU7 CAMK2B PGS1 DDT TMED5 STPG1 TIPARP CFAP251 ARMC5 MTSS1 SEC11C ANXA13 DTX4
ARHGAP27 WDR55 ANKLE2 HSF1 PASK RPS10P2 PKD2 ALK ADCY6 NOL9 DHRS1 CGAS SLC35E4 FAM153B CEP57 SLFN5 COLCA1 LCE1B PRKD2 SEC22C LOC100289210 TUBGCP2 EIF1AD GLTP CDK5R1
IL6R SHOC2 SEPTIN2 ZNF564 ACOT4 KSR1 IL17RA SFXN5 TMED7 SCO2 RABL6 EXT2 PRDM1 NBPF11 B3GNT1 POM121L10P NEDD4L MCFD2 RAC2 CCND1 ARHGEF40 MYO7A POMP B3GALNT2 CCNY
SRF EIF5A2 ZNF550 SAP18 LOC339047 SH3GL3 ITSN2 TUBB2A MAFG DGKA NRGN ZNF256 MTMR1 MALAT1 MCL1 COX7A2P2 LRRFIP1 ZBTB42 EOGT DNTTIP1 PBDC1 CD70 NENF ETFRF1 IRGQ
NMB MOV10 CHGA IL11 CES2 LOC642236 TPGS2 SMCR8 DCLK1 SPANXC ATRIP ISOC1 STAC3 ZNF791 LOC100505727 TPRG1L ACSL6 ATXN10 ABTB2 SYNPO2 CYB561A3 NEK8 RPS24 VMA22 UTP3
EMG1 ARV1 ZDBF2 RRP12 ATMIN C5orf15 PCOLCE2 BCAR1 PPM1D TCHH RIMBP3B RPRD1B SMAD9 DPP7 RPL23AP7 DGAT2 HINT1 VCF1 ANGEL2 NUP153 NAT1 RAB35 LRP1 LHFPL6 BRMS1
RPL35 KIAA1143 TEP1 KDSR MRPL50 TGFA ZNF611 ACD SPNS1 SAFB2 TXNDC16 CHMP2B ANKRD54 ATG13 LOC100507281 PARL EFNA1 H3-3B ZNF266 AP4S1 SACK1G UCN2 RAB11FIP3 SULT1A1 MAPK14
ARRB1 TPP2 EMC6 APTR NANOS1 ZNF296 RHEBL1 BSG KEAP1 CASTOR3P MAP3K12 TRIM8 MOAP1 B4GALT7 KLC1 ZBTB17 CD83 TRIM39 PITHD1 RASGRP1 LOC100131607 SLC46A3 SRGAP2B PADI4 RNF7
NECTIN3 SNN WIPF1 RMC1 CPT1B PTGR3 GALR3 MAD2L1BP SS18L1 SLC31A2 LOC100996592 MAP3K9 SLC30A3 NXF1 RPS9 GAREM2 PABPN1 AHSA2P INSL4 TSPAN4 TVP23B P4HA2 CD2BP2 TAF3 LCMT2
PTTG1 GOLGA8B TSPAN10 TMEM126B SLC26A2 FNTA ADD3 MAN2C1 GEM TRAM1 GDF11 PDCL LOC100129250 LEO1 UAP1 ATR RPL23A ZBTB41 SMTNL2 TOB1 OSER1 SAT1 SYN2 MCEE ADAMTS8
HSD11B2 LOC401068 NSDHL OXA1L OLFR1102 NSMF ATG14 KIAA0753 PPIB MAST4 TNIP1 ISG15 CD99 PEG3 PIP4K2C FBXO33 BCL2L13 DNAJA4 CAMK1D DUSP3 C2CD2L DZIP1 TMEM70 SRSF5 ADAT3
AGBL5 SS18 ARHGAP23 PIK3CD CHGB RHBDF1 ANKRD40 DDX49 PWWP2A RNF144A CD247 CT45A2 COMMD1 POLR3GL ITGB2-AS1 SIAE WDR77 9930023K05RIK GM4889 LYN URI1 ADAM33 SLC35F6 MVB12B RIOX1
KANSL1-AS1 SRRD CSTF2T PTPN3 BTBD1 OR7E47P SULT1A4 SPARC TRNP1 TRAPPC13 STK38L TP53I11 LAMA1 PNP PRSS12 AMT FAM8A1 GINS3 RAB40B RBPMS2 PRKX CPD CCDC90B CNPY2 PHYHD1
TRIB1 TNFAIP2 COXFA4 DMAC2L RPL7AP12 DUSP8 WDR33 TBC1D22B ANKRD20A11P UNC5A PRDM11 TENT5C LOC441124 PHPT1 SNX8 HM13 CMC2 ADA PAPPA KCTD12B ATG3 ZNF341 RAD51B ARRDC1 DRC4
TRIL DDHD1 SEC61A1 CHST8 POLR1C RAI2 TSN TCERG1L HSD17B6 NDUFB8 C1QL1 SCNN1A FZD10 NLRP4B FAM110A GON7 C1orf52 GUSB NAXE ZFP119B DEF8 SMAP2 LOC100134229 MPC1 WDR35
TMEM8B AIRIM FBXW11 RPS21 KCTD12 FHL2 TIMP1 TNKS2 ING1 DOCK1 RBM17 CCDST IKZF5 CC2D2B PHAX DCAF7 ADAMTS17 CACHD1 ZNF721 PLIN2 CD40 ZNF37BP KDM2A IFNAR1 TGFBR1
KCTD6 NDUFS3 ZNF700 HMOX2 MED18 DST EEF1D PAX5 FZD5 YOD1 C1orf216 SAV1 MIEN1 LIG1 FAAP100 TIMM8B OSBP UST CCDC184 AFF1 SERF2 BAG5 CLP1 UQCR11 SERPINB9P1
LOC100287572 ZFP2 NAMPT CARS2 FOXK1 HOXC13 ZBTB24 SMAD1 PRR14L WDFY1 BLVRB CRAMP1 TMEM200A AGR2 GPX4 SPRING1 LOC84856 SPANXA2 USP31 FLJ20518 PRR20E IFI30 LGALSL PTDSS1 HLA-DRB5
FRAT2 CIP2A MRM3 RPL29 MROH1 NEK11 ILKAP MRPL18 C5orf46 POM121L9P XDH ADCY3 BAK1 MAT2B COMMD5 SSR3 SPMIP9 FGD2 TMEM263 ATP6V1E1 CBR4 FBXO28 MRAS RANGAP1 LOC100506860
MORN2 CD47 HSPH1 CRCP ENPP1 PRDM2 BTLA MAFF TSHZ3 TRIM23 CPE MBNL1-AS1 CHERP PDCD4 RGMA EAF1 CSTF3 COL5A3 PCNX2 COL7A1 PTBP3 STARD10 TOX3 IL4R CATSPER1
NIT1 TMEM63B TOR1B RAB7B F2R D930015E06RIK PRB1 UBE2H ERVK13-1 ART3 TMC6 TYW2 EXTL3-AS1 ZC3H3 CTRL GBP7 CREBZF ZNF324 RCBTB1 S100A3 LOC440896 FBXO25 TEPSIN TANK MCRIP1
CIB1 VGLL2 GNAI1 KLF10 ULK2 HLA-DRB1 RRM1 WTAP PPP3CA-DT RPP14 SLC38A12 DTL PDCD7 ABHD17B GRPEL1 THAP9 ZNF48 LRR1 UXT MIR23AHG TSTD2 LOC286254 ELK3 ZNF574 MICAL1
BAG3 SLC48A1 HHAT RGS5 UBR4 CSGALNACT1 ASS1 AREG COA1 LOC401317 LOC100129361 LRRC57 H3P6 PCDH17 ERRFI1 PLSCR1 NPTXR MRPL37 GORASP2 EIF4G1 STX6 TRIOBP COX7CP1 LINC00173 LAMP3
RAB5A OSTF1 TTF1 FBXO21 LOC339229 ABRAXAS2 TENT5A MBLAC2 IFT25 CHPF2 GNRH1 HAR1A RPA3 ATOSA ZDHHC5 LOC283508 ARID1B CFL1 BRMS1L UBE2Q2 SORBS2 NFATC4 TSEN34 FTL ALDH1L1-AS2
PID1 NLRP5 SGK1 RAB15 CD44 ALPP STRIP1 AUP1 SPANXB1 FZD3 TDRD7 YIPF6 ZNF302 RHOD COMMD6 FST DTWD1 RELL2 ACSL1 CLPTM1 AIFM2 KIF17 RPL23AP32 TP53TG1 CDK13
C14orf119 PTEN NIPAL3 LIN7B RPL39L C9orf85 EI24 GOLIM4 EIF3H KLF15 EOLA1 LIF KBTBD8 GNB2 ORC6 STMP1 FADD MED11 LTN1 SMG8 DCTN3 ICAM3 MORC3 BOD1L1 SLC25A19
RNASEH2A MYO5A PCTP FZD9 FAM234A H19 DDX41 ARID5A F8A3 GASK1B LOC100506676 RHOU POLR2H PLEKHA7 HLA-E WWC3 ZNF813 GUCD1 PRAME ARL14EP ADCK5 CPEB4 ZNF250 ARID4A TNRC18
ZNF584 IVL LOC439949 SDHA NPIPA1 RAD51AP1 ZBTB8A CARNMT1 LOC284385 GMEB2 MYLK SPRTN SANBR ALG12 LOC100507487 IL13RA1 RBM38 CYB561D1 SLC66A2 PRMT2IP SLC25A30 PNRC1 ATP8B2 SPEN-AS1 CORO1A
PDHX TOX4 PHLDB3 ITPRID2 C19orf25 TESK1 MMGT1 PET100 MAGED2 SH2D5 TBC1D9B ENGASE ASPNAT PRKRIP1 FDXR FBH1 EMC8 NUPR1 ITPRIPL2 PCDH9 APBA3 LARP4 TMEM65 NDUFS1 RBCK1
ERO1B RBKS IL1B RHEB CNNM4 TAPBPL LAPTM4B NR1I2 LRP10 MRPL46 TAF4 TIGAR PXMP4 RSPH3 ZP1 TOR1AIP2 RMDN1 ACAT2 MPV17L MED14 NATD1 ACVR1C LOC644096 CBLL1 MRI1
RRAGC NID2 GPR161 RHNO1 NR3C1 MAGEB2 TPRN IQGAP2 IREB2 MARCHF6 GPR87 CHFR METRNL TNK2 DLGAP1-AS1 H3C4 PPP1R13B PRTG DZIP1L PRR13 HEXB VEZT KLHL8 RALA HOXA5
VPS8 PDE4C SLC6A8 DGKQ PRPF3 MGC70870 TPT1 SRP14 SLITRK4 VASH1 MFAP3L DIDO1 KIAA1652 HAS3 SERPINA3F WDR81 FOSL2 ZEB1 ENDOG TAF2 LOC96610 ULK1 TMX4 ERAP1 FAH
MAN1C1 JADE3 LINGO3 CROCCP2 CCDC86 CYP26B1 ZNF12 RASSF8 SDC1 ROM1 MYBL1 IFIH1 GABARAPL3 GTF3C6 AAK1 TJAP1 LOC389906 TECPR2 CDH24 IL1RAP NIPAL1 APBB3 NDUFS8 NAT9 GSTCD
GGTLC1 TOP3A ELOA ZFYVE21 TMEM121 RORB DFFA ANKRD16 RNPC3 RHOQ SUPT7L PLEKHM1 BMP1 TMSB15A PPP2R2D HNRNPLL DGAT1 FDX2 TOM1L2 PODNL1 C6orf47 LOC100288617 OSBPL10 SMPD1 MDH1
CIB2 ZNF320 BICDL1 MPRIP EHD3 TRAPPC14 C21orf91 C10orf88 DXO TOP6BL POLG ANXA4 PRDX1 C1S PDLIM5 FBXW12 ZC3H8 D19WSU162E LSR DNAJB9 DDX11L2 CRYBG2 DOCK9 AZI2 KCNA1
SOCS5 SKAP2 BRCC3 LOC643837 RPS17 LOC100505656 LOC100507425 RPL23AP82 GABARAPL1 LOC100509091 SYT17 SRGN SPATA7 HCFC1R1 ZNF658 NDUFA3 TTC14 LBX2-AS1 CYTOR MYO6 SCN4B FAM162A NLRP3P1 HSPB8 TTC33
DDX54 WDR1 ZNF789 BLOC1S5 LYG1 COPS8 ADAM15 ETV5 TXNDC17 ADNP2 PGD NBEAP1 DEPP1 HEY1 COL22A1 MRPS23 TUSC1 IER2 UAP1L1 ADPRH CCND3 CAR9 PPP1R16B RABGEF1 DKFZP451A211
FKBPL LOC149478 KCNC4 CDR2L ENY2 PFKFB2 ID4 ZNF563 SP3 CD164 TMEM192 HCFC2 ZNFX1 SIRPA SHCBP1 EFHD2 AP3M2 STX3 CASZ1 PNPLA8 TBC1D31 C6orf147 CTSZ NDUFA7 MELTF
SPRED3 NEAT1 CNFN SCIN MSX1 FH TRIM7 CERS5 INS-IGF2 TBC1D8 KMT2E-AS1 ZNF638 PRSS3P2 HGS CLN8 ATF7IP2 ACLY MRPL13 PAX8 LOC100131993 TRIB3 ZNF593 CENPW CEACAM1 SEPTIN11
NPC1 FZD1 EP400P1 AACS NDUFA5 TMEM132A FAM43B ABRA ZHX1 RAB18 C9orf72 ACAD11 HGSNAT DKFZP586I1420 MRPS22 DERL1 TMEM205 ZFPM1 TLL2 PTX3 ANTXR2 PARK7 ZSWIM6 GLUD2 LAMA3
PIK3R3 RUNX3 CYBRD1 TRAF3IP2-AS1 NDUFA6 ALS2 PGBD3 SMPD3 PNPLA3 TRMT5 LYPD6 SLC35A1 NPEPL1 TMED8 RORA EEPD1 TTLL12 COX7BP1 MED15 DCAF4 RNF123 NFKBIA HHIP-AS1 ZNF284 ELL
IST1 FAM43A HSD17B3 DGCR6 CDADC1 NCAPH2 TNFAIP1 ZNF850 TERF2 NDUFAF7 GOLGA8H RCC2 KCNK5 MTX2 NR2C1 ESYT2 ADGRB2 KDM4B TEAD3 RALB IMPA1 SPATA13 EAF2 TSKU LOC100009676
MGST2 MINK1 SLC7A8 CYREN PLEKHA8 WBP4 RB1 ADGRB1 ZCCHC7 ANKS6 VPS13C RB1CC1 TPP1 CBFA2T2 BBS12 DUSP4 NTF3 RMDN3 MXRA7 EIF4E2 EIF1B LOC100507153 LOC100289333 LRCH3 MIEF2
MARCO SRXN1 USP48 STK10 HMCES IFNAR2 NDOR1 HECTD3 SBSPON TUFM MT-CO1 GRSF1 ZNF625 LAYN CMC1 RHPN2 UQCC4 ACTA2 SERPINE1 NOP2 PAIP2 LOC283278 RBM48 FAM177A1 CC2D1B
TAPBP ST20-AS1 FAHD1 C11orf96 HPS5 SH3PXD2A SCN3B TOR3A MIGA1 SWI5 SUSD6 ZNF44 STK17B PLOD2 RALGAPA2 MARS2 IDH3A INPP5D FFAR2 RTN4RL1 ANKRD13C TREM2 NFKBIZ OVOL2 IL7R
NANP L3HYPDH OPCML EPPK1 LOC100294337 HSD17B10 HNRNPC TYMS SHPK GAGE12D PON3 NME1 AGRN LOC100505601 TRO HCG_1749005 PDPK1 KLHL17 FAM241A CWC25 LOC100507303 SUV39H2 STARD9 PEAR1 GTPBP10
NDUFB5 OASL LEF1 RUBCNL ARPP19 RRP36 LTBR ZNF709 RASSF3 SULT1A2 PELI3 DCP2 REXO2 PLEK2 SPRR2G SCD5 ASB16-AS1 FLJ31715 YME1L1 MDM2 FUT4 SZT2 TXNL4B LINC02875 EIF2AK4
EIF2B2 WDR41 MATN3 ACTN1 STARD3NL PLEKHG2 XPNPEP3 SEC61B POLA2 LOC729839 EIF1 DIABLO ZNF585A LOC100505490 LTA4H SLC35D1 OTULINL ATAD2B WRNIP1 RPS2 DENND6B MTURN POP7 FBF1 LGMN
SAP30BP NRBP2 LAMTOR3 OTUB2 DNER FANCI SRRT COBL IER5L TYSND1 TP53INP2 SLC25A44 SNX18 PDGFRA CEP76 KLF3 SLC6A10P ITPKC TMEM164 REPS2 SELENOO KRCC1 DKK1 SNRPB2 GNPTG
ENTR1 ANKRA2 OOSP2 CALML4 ABCC10 SNIP1 SDAD1 ZNF436-AS1 TSPYL1 SLC25A15 TMEM260 KLHL22 STK11 ACYP2 TMEM245 TYK2 ZRANB1 DRAM1 VASN CARD19 LATS2 DCHS1 FBXL12 GAK SACK1H
FAM216A ELOVL7 FKBP2 NR1D1 LRRC8A ARVCF CRELD2 OSBPL2 KLHL2 CCDC34 PREP AURKAIP1 ANKRD9 PLEKHA3 PLEKHF1 RBAK MSANTD2 LOC646214 PODXL CFAP70 RETREG3 OTUD3 C3orf38 NOL3 DCLRE1C
IL10RB FTSJ3 SGF29 ACYP1 STRIP2 ERN1 NUP50 SHB LOC150776 TMEM11 GUF1 TCEAL4 MXD1 ABCD3 CHIC2 ANAPC2 IPO13 MEA1 SPAG4 RFC3 ERMP1 LOC729966 PLXND1 LOC100289019 TTI1
TLE3 SPRY2 MGRN1 ELMO2 PSMB5 MT-ND2 SALL2 FOXD1 GLRX2 ITIH5 TBC1D3G MARCHF11 AP3B2 CCDC152 LRP4 ST7L MSL1 HHIP COL17A1 ABCB6 RP9P EEF1B2 SPOUT1 TRIM21 KCNQ3
NBEAL2 SH2B2 ME3 ABCA12 FAU VPS37C UFD1 GCC2 NIPA2 MED31 JAM2 SLCO3A1 CST7 TMBIM1 TOR1A LIMK2 WDR27 EIF4A1 RUFY3 ELF1 FOXN3-AS1 LIN7C NEK9 SLC41A2 NFAM1
OSBPL5 EIF2B1 SLC52A1 TP53INP1 NUP42 VMA12 DRAP1 CPNE8 AFG2B DCUN1D1 TNFAIP8 BORCS8 NAA80 SLC25A45 THSD4 UMPS IER3IP1 UCP2 ABHD5 AAMDC ZGPAT NORAD COPS3 TRAPPC2B UBE2L6
DEGS1 FCGRT FBXO6 SOD1 LOC340340 FTH1P5 ZBTB49 ZNF37A ETV7 AKAP8 BTBD3 STK25 INSYN1 SFT2D1 C11orf68 S1PR2 ACTR6 SRSF7 KCNJ4 IGFBP6 SLC35E3 LUZP2 GSX1 NDUFA1 NSUN2
TFEB ZFYVE27 TINF2 STAT3 ZBTB35 M6PR RDH10 SCARB1 LOC100507397 FOXF2 MSX2 UTP14C CLPX KRABD5 INKA1 G0S2 CHTF18 SERF1B EDEM3 LHFPL2 SMIM15 RER1 SLC16A14 HYCC2 B930041F14RIK
DCP1A STOM DAXX SUPT4H1 SFT2D2 MARCHF3 SAMD5 CDK2AP2 ZNF33B SNHG8 GSTK1 GAPDH GM4944 GAN WHAMM FERMT1 NDUFA11 BCAP31 PIEZO1 C21orf58 HELZ ZER1 WASIR2 SNX19 TRIM47
TUSC3 TSLIG2 APOBEC3C PRPS2 SFT2D3 RPS29 NDUFB11 SHOX2 ELMOD1 ERCC5 PSMA6 GPN3 PHYH ZNF335 CMAS PEX13 SLC16A2 WDR90 GPHRB MMP2 HLA-DQB1 NACC2 GNPTAB PRKCE DNAJC4
KLHL15 DNAJB11 NADK ATP5MGL C3 PARG MAK16 PEX26 MCAT AKAP10 CTSF ZBTB5 NUDT4 RNASE7 DDX56 EPHB3 CDK9 TEX30 AP3S1 OTOS NT5DC1 CYSRT1 STAU2 CDH19 KIAA1217
LAMTOR2 ATL3 CDK5RAP1 GUK1 PITPNC1 ITGA2 LGALS7B CA11 ARGLU1 GPATCH3 FBXW2 EIF4E3 LOC399491 SNHG1 EPN3 ZNF217 C2orf42 PORCN AADAC PPP1CA ATG2A LOC100506848 SWAP70 ZDHHC11 SMIM12
GPAT2 RRAGA ASB1 CDC42EP4 GTF2E1 DMWD NTSR1 MTNAP1 PDGFA MCF2L TMCO1 SMAD7 ZFP846 ALG10B ABCB1 KDM2B PTGS2 BEX2 UTP25 MR1 SEC14L2 ZC3HAV1 HINT2 PDE8A TM2D2
AP1S1 MYO15B NAA16 TRIM27 EDEM1 BTG2 CTNNB1 WDFY2 PDIA5 ZFP36 MLH1 PIH1D2 INTS5 RBP4 LOC442271 NECAB3 LOC100131067 ADIPOR1 CYSTM1 GM4787 PDP1 C11orf24 MRM1 MT-ATP6 UQCRH
LOC100507773 NDUFA2 TMEM134 PSMB8 S1PR3 TTC9 TUBGCP5 EHF DLST FASTKD4 TACC1 UBE2A BC031353 ARF6 STAT1 MIER2 ULBP2 RPN2 MBD4 FSCN1 CAB39 RELN PINK1 ARPC3 ICOSLG
UACA RPL39 CCDC82 ARHGEF7 POMGNT1 DENND2C SLC38A10 ENC1 DNAJC5G MTSS2 TSSK3 B4GALT6 LOC100287015 CD276 CCDC167 CMBL AHCYL1 PIGX FAM120B BANK1 DNAAF11 ARLN DYNC1LI1 MFSD2A RAF1
CCDC154 EFR3B MON2 CASP1 HDIP1 GFUS AJUBA PSMD4 KHNYN NXN ZMYND8 CLU ZNF160 EIF4EBP2 ETNK1 SMTN RNF10 SPTY2D1 HDAC6 ISOC2 ARHGAP39 ZNF329 SLC16A6 CRYM LTBP3
BRI3BP SLF2 KCNJ8 SINHCAF RNF141 MAGI2 ZNF697 TEX10 NOP56 GTF3C1 CABYR SELENOH HEXD PAGE2B TNNT3 CASP3 NOTCH1 LGI3 KLF13 SIGMAR1 HERC2P9 TRAF4 IER5 THNSL2 CEPT1
PSMC1 H2BC21 KPNA1 LOC100288781 DYNC2I2 KDM5B BBS10 TIMM29 MT-CO3 STING1 UBLCP1 BIVM CCDC136 4732456N10RIK RNF34 NDUFAF2 EMSY RNF168 ZNF655 CCNDBP1 THPO ZBTB9 UTP4 SMARCD2 ZNF696
DDR1 TSPAN1 SLC19A2 TBCC RPL36AL SLC35G2 EREG PSMB10 LYPLA2P1 RIMOC1 NDUFB7 NEIL1 MOV10L1 PLA2G4C LOC100292909 TSPAN11 S100A13 PPIE FBLN1 SMNDC1 B4GALNT3 PPP1R35 F8 CCNE2 WIPI2
DBI ESPL1 RUVBL2 LINC00526 HPS6 ATP6V1H CHST3 ZDHHC12 CEBPZ OBSL1 NUDT10 RPAP1 TINAGL1 CALM1 MASTL MRPL51 HYKK PAQR3 GINM1 SELENOI TSPAN13 GPALPP1 ALG5 SFTPB GSDMB
OTUD1 TMEM129 DLK2 DDX3X TTLL3 CKB EXOSC1 TRIM9 MTRR EDRF1 DENND4B RAMAC ZNF592 NHERF1 RYK PCID2 CHRFAM7A LRRC2 ERI2 MEIS3 PLXNA2 QTRT1 HNRNPAB TSPAN2 EXO1
ARSA RPP30 UGT2B28 SLC22A4 MLYCD RNF25 TMEM59 ALS2CL GRIP2 IGBP1 IP6K2 CRABP2 FAAP20 TIMMDC1 EDC4 LGTN BOLA2B SDHAP2 YBX1 TMEM185B DDX50 HNRNPA3 PPCDC NFYC SPCS3
MAOB NRIP3 EMID1 SMIM10L2B E130308A19RIK E2F2 TBKBP1 ZNF419 PNLIPRP2 TRIM39-RPP21 CCDC69 ARF1 DEFB124 CCDC142 ACADL LOC284023 UBE2D2 KIN H2AC11 ZNF263 6430571L13RIK TMOD1 BRD1 ENPP2 ITGB2
UBE3B NTN1 WWOX NME2 ATP11B SMURF2 KIF5C RNF169 SGTB ZSWIM3 ATP10D NAPA AMBRA1 CPT2 ZKSCAN5 LOC100130911 ZNG1F NUP58 CAPN1 FBXL18 UBE2F NUP43 ARHGEF6 AK3 NEXN-AS1
PSG3 MRPL43 UBA3 LINC00537 MYO1A SRC AKIP1 RFNG VAMP8 UBALD2 NTN4 TMCO4 PSME2 LOC100507507 SLC27A2 SKI APLN LINC00240 RTL5 FUNDC1 MRPS26 SLC25A16 DDX27 RPSAP20 ARHGAP21
LRIG2 TARDBP BEAN1 RABL2A RBL2 DNAJC3 BATF3 MEF2A ZNF623 CD36 ARMCX3 AP5M1 POU2AF3 ANKMY2 ZNF589 IRF1 OR7E35P SPIRE1 IL11RA CDC16 DDX59 ZNF441 LOC100507636 ADCY1 TMEM208
SHROOM1 IFRD1 ERC2 GNA11 PTCD3 FBXO45 RPL27A DSP CYP4F3 RANBP2 GATA6 STBD1 PDZD4 LOC729680 PPP1R8 UFM1 ZNF239 RCOR3 ARC DDIT4 NMNAT1 ALDOA TSPAN3 DKK3 ORMDL1
ADAMTSL4 VPS16 MAP1S MAP2K1 SLX1A LOC100049716 KIAA0232 TWIST2 TMEM60 PFDN4 POGLUT1 PDE6C SORCS2 ZKSCAN1 TXLNA CX3CL1 TCF7 SUCLA2 DERA P4HTM TTC4 MBIP TSLIG3C CACTIN EMB
MSRA LORICRIN SEC61G SYCP1 VPS4B SETD7 MRPL49 INPP5A NFXL1 ACAA2 CLNS1A WASHC2A MSRB2 CCAR2 PDCD10 TMEM45A SERPINE2 BOLA1 ZNF268 NDST2 SYT12 PA2G4 ID2B NOL8 POLD4
LRRC37A3 NDUFB9 TRIM22 SSPN NANS IL17D ZFP36L2 METTL23 HIPK3 CCM2 CCNO TMEM47 CXADR ZNF576 EPHX1 SAP30L ODC1 NUP62CL EMC7 GPR157 CDH10 MRPL14 ADCY2 SHLD2 ROMO1
PDXP IGFBPL1 CABIN1 CCDC32 SMIM14 NUP133 STX12 ASAP1-IT1 SUSD1 KIAA1586 NASP TACO1 SWSAP1 RAB6C MAF IRX3 HSDL2 ZNF318 NAGK OSBPL11 SREK1IP1 SEMA3B LOC646014 MTX3 DPY19L2P2
FAM110B SLC30A5 LMBRD2 ETAA1 GTPBP8 ZNF582 TM2D1 GLUD1 STAT4 KCNK6 ZNF423 FAM81B CFTR MOCOS LYSMD2 SPATS2L ZNRF2 ELOC RPS19 ZNF490 AP4B1 YJU2B ARRDC3 LOC100506373 RPP38
DNAJC30 LOC730098 DOCK4 TNRC6C UBALD1 FBXO32 PCYOX1L FDX1 LOC114224 EXOC1 PTPRB PHLDA1 AIP DUSP1 FBXO5 LAP3 SRA1 UBR5 ACVR2B-AS1 UHMK1 EPS8L2 IRF2BP2 DAGLB UQCRB TMEM135
ARHGEF4 TBC1D10A CEP85L SLC29A3 KLHL32 BCKDHA LOC344595 SDSL KIAA0040 ZCCHC3 DDIAS CDKN2AIP UQCC6 NDN TIGD7 ELF4 VAMP5 MED19 FOSB FYRD1 E2F8 AP2S1 JUP CRYBA1 AMOTL1
KITLG ACSS2 EZR NELL2 RNF144B AMZ2 POLDIP3 GTPBP1 FASTKD3 TCTA SUGP2 PPP1R14C RIIAD1 MED17 GNAS MIER3 HECTD2 KAT2B MAU2 DISP3 RECQL SRP54 NQO1 EAPP ASB6
LFNG TMED4 SH3BP1 SULF2 RGS3 CCNYL1 TSLIG1 PNN RPL12 POC1A CYB5R3 LOC100859930 FAAP24 NUAK2 NINL NUP98 OTUD5 RNF130 NEDD1 OCIAD2 HSPA6 FLYWCH1 TRIM62 BLOC1S3 ASPHD1
CST1 KRTAP2-3 SHISA2 GOLT1B GSPT1 ARIH1 MGAT2 PPP2R5B AMZ1 TAF9 LOC100128292 ZNF442 CRTC3 SLC35A3 SUMO1 PSEN2 NEFH MYDGF ACTR1B MTF1 HOXA4 WT1 NADSYN1 PRPF18 FAM3A
PTHLH SLC37A1 NGDN CRIPT CA12 TCF25 DDI2 C4A CHST2 CDC23 FAM174A ABCD1 FAS SOWAHC RGS2 COX14 GLE1 FAM50A IL23R FEN1 ZNF765 DCTN5 CDKN1C STMN1 ZHX2
LOC439911 DONSON DECR1 GET4 PABIR1 HTR7P1 TBC1D10B SNX27 TOPORS UBN2 LOC100507670 EIF3B OCIAD1 HSPA1B USP6 ORMDL2 TMEM127 ZDHHC7 TTN DAPK3 BPNT2 YIF1A TPST1 MMP9 SERTAD2
ACOX1 TIAL1 EIF2AK3 BBLN MAGOH DGKE TMEM101 SNX2 B4GALT5 NICOL1 DHRS7B CTSL LOC440944 LYSMD4 EIF4H LOC100129907 NOP14-AS1 TNFSF4 DAPK1 ESYT1 CTSB RAB6A PYROXD2 DNM3 ZSCAN25
SCN5A LOC442075 IKBKG MFNG PXDC1 DDX19B GPATCH2 LOC100233156 LOC100133581 CUEDC2 CHMP5 TMEM158 BMP2 CFAP58 MYD88 DRC8 C1orf50 GAS1 SOD2 LOC100132046 ZNF540 SDF2 CRLF1 ITPR1-DT SLC35A2
SELENON TRIM74 MARCHF4 RBM6 FOSL1 CDC42BPG ZNF488 CIPC OSBPL3 ERCC1 BAGE CHRD COL1A1 FGFR2 LRCH1 CDS1 SKP1 GLIPR2 ERO1A MIR17HG EHD4 PSMG2 IGHMBP2 FAM135B HIGD1A
GRK3 NR2C2AP IFT20 FLJ42351 RAD1 TMF1 VPS25 PERP CRTAC1 PAPOLG ZNF654 TNS4 ATL2 FSTL3 NAV1 BIRC2 DLC1 IGF2 NISCH GAB3 INO80C ERVMER34-1 TRIM16L COMTD1 SYNJ2
ZNF195 SLK CYP46A1 LOC152217 STX16 PRKAB1 ELAVL2 P3H1 ADO LRRC14 PIP5K1A SEC62 COBLL1 VSIG1 PHLDA3 NICN1 MIF LRWD1 SPIN4 SECISBP2L AJAP1 PI4KA BAZ1A RDH8 NAA60
RREB1 PELP1 PRMT8 ZC3H12C RBP7 KALRN PPP1R2 SPG7 DHRS7 PLA2G15 ENKD1 IP6K1 SPATA2L BTAF1 EDC3 SMPDL3B NOCT OLA1 ALKBH1 CABLES2 SLC2A13 SENP8 SNX25 ADAMTS15 LOC100506268
PLCD3 PIGG SLC35E1 LOC100132832 FLRT2 ZNF7 CEP43 HMGN2 TENT4A QKI PPT2 TNFSF9 CASD1 AMN1 GTF2H4 ABL2 MYNN MRPS25 PPL PARM1 DDIT3 CRKL HRH1 CHCHD7 MAN2A2
PPDPF LOC100505500 GALT LINC00622 TMTC1 ASB8 CCDC117 CD1D LOC100289026 RHBDD3 INTS12 GMCL1 ZNF416 MED23 CCDC22 TF FBXO41 TOMM40L ERLIN2 ITPKA TDRD10 PPM1F RRBP1 MBNL1 UPP1
FRMD8 TTYH3 PLXNB1 PCNP KBTBD2 PXYLP1 F5 BCL6 LOC100506305 ATP23 C4orf46 PDCD6 PGF CEP120 NPRL2 LINGO2 ADORA2B PLAAT3 TIGD2 RO60 ZDHHC9 DHDDS CLK4 LRRC8C ERVH-6
IMP3 DHRS13 HTRA2 CCDC93 SEC22A ETFB RPS16P5 ECM1 ZBTB34 CKLF FAM220A BDKRB2 GATC ARL4D MTRES1 ARG2 TMEM50B AW554918 RPS13 FAM120C MAN2B2 FAM167A USP27X ZNF185 ZNF321P
EMP2 SPINT1 ATP6V0E1 RPS12 SLC25A20 NEMP2 ZNF234 CORO2A PDK4 NCBP3 HOMER3 MYL6 SPRYD4 SH3KBP1 TWNK KIF15 GPANK1 JCAD ZNF275 RNF11 LOC100128737 ZNF92 SMAD3 CDK5R2 FAT3
AMOTL2 HDGFL3 C19orf48P GNL1 RELB MZT2A ZNHIT2 POP5 CMTM7 ZNF595 IPPK EXOC7 LUZP6 MYLK2 GJB3 ERFE HECTD4 GALE BLVRA GPC1 ERCC3 NUDT15 PRAG1 MIEF1 ZNF689
MSANTD4 EFNB1 POLDIP2 KLHL7 APOBEC3G BMP7 SLC36A2 RCAN1 CDK2AP1 OAZ3 UTS2R OTUB1 VPS33B LURAP1 L3MBTL3 CHSY1 RNF181 TNFSF15 NOP10 SLC25A25 CTR9 FAM27D1 TGS1 BRD3 DESI1
TSC2 UBE2J2 LOC441086 PLAGL1 GRHPR GRHL1 MMP14 ZNF436 PI3 IK CBLB DUSP15 NOP58 TCP11L1 PPIA MMP15 IL15RA DLEU2 ABCA7 PFDN6 ANKRD1 JUNB HLA-A UNC5B MYO9B
MYO19 AK1 LOC100129406 GALR2 BLOC1S2 AP1S3 COQ4 SELENOS ATP6V1A RRM2B RFK LRIG1 USP6NL ZMIZ2 UXS1 CEP19 APEH BCL7A LOC100507619 BCDIN3D COX4I1 PALD1 GLYR1 TRNT1 URB1
TUBB MRPL36 PURA ABHD18 CFLAR PTPRE MFN2 ATOX1 SNX16 ARF4 DDX5 TP53I13 FSTL1 MAPK8 MTMR14 MGAT4B EGFLAM CALML3 MAST3 TMEM222 DMRTC1B TFIP11 ENDOD1 RNF213 POMZP3
PGAP4 LMF2 NKX3-1 ALG2 BBS1 WDFY3 UQCC5 OSGIN1 TP53I3 TLCD1 AKR1B1 TAC3 FMR1 DCAF6 SYS1 PMS2P1 ABHD2 COX7B CFAP95 CASP8AP2 SORBS1 CTAGE1 PHF12 ARFGEF2 FBN2
CRK PANX1 HELQ UPF3A CCDC47 UBE2L3 BAHD1 COA6 GBA2 RPS28 ZBTB44 ITPKB CRA ATP6V0D1 SPOCK1 FLJ42627 ARHGEF18 FUS C8orf76 CSF1 PLAG1 RAB5IF ASH1L-AS1 ZMAT2 RPS15
FBXL7 NLGN2 8030462N17RIK MED29 NOPCHAP1 ZC2HC1A GALNT4 PELI1 MRPS11 SLC5A10 TELO2 QARS NECTIN2 ZNF317 STON2 ZNF337 SPEN DNAJC5 THNSL1 NDUFAB1 TRPT1 LOC285548 SLC9A1 HTATSF1 SLC38A9
TUT7 MOB4 NAPG B2M ABCC3 XPC C1ORF134 MTCP1 FAXDC2 RIN3 LOC346887 ELFN2 MAPKAPK5-AS1 TNFRSF10B FAM91A1 RARS1 NGFR MIS12 LOC728226 PPP1R9B PRDX6 UCK1 AEN PTPRO SAC3D1
IFNGR1 LOC285359 MIR22HG DND1 ZDHHC24 TMEM131 AKIRIN1 MRPS7 ABCA5 LYRM9 ZNF398 KCND3 KDM4A SOX17 COL4A5 MEGF10 WDTC1 API5 ZNF367 GPCPD1 UROS LPL ACOT7 FBXL2 DRD2
PLAC1 KDM7A NIPAL2 TSPAN14 EEIG1 KBTBD4 GPATCH2L ATF1 RUNDC1 TNNI3 RCBTB2 GABBR2 RHOB LIN37 GRAMD1B TAPT1 ZNF343 TRAK1 CEBPD EIF3D NECTIN4 FOXC1 PRKACA FBN1 SPAG1
